Organism: Homo sapiens
Source: Harmonizome dataset LINCS L1000 CMAP CRISPR Knockout Consensus Signatures
Set type: gene perturbation
Association: gene-gene associations by differential expression of gene A following perturbation of gene B
Measurement: gene expression by L1000 assay

Increased expression (250):
PCP4, IGFBP5, GNA11, AGT, BEX1, PRUNE2, GRB7, GRIA2, DKK1, GNAS, HSPB8, NRCAM, CLU, SOX9, DLK1, SELENOP, APLP2, ARG2, DDR2, AFP, PLCB4, CHKB, RPS4Y1, ALDH1A1, GEM,
MGP, APOB, LMO2, PLPP3, E2F2, SYNM, PEG10, PLCB1, CHGB, FGG, SETBP1, DES, SPOCK1, LMO3, MMP7, TPD52L1, TRIB3, PITX1, PWP1, GPC3, ACTB, NCAM1, RTN1, EMX2, BSG,
VEGFA, NBEA, TNC, MYBPC1, SERPINA1, BLTP2, ZFP36L2, A2M, SNAP25, FHL1, SPINK1, ST18, PPP1R3C, FABP1, AKR1B10, PUF60, C3, GSN, KCNK3, KRT15, TBX3, LRP4, TBL1X, AHNAK2, BAG3,
YWHAB, PGAP3, RBPMS, HHEX, APOA1, OLFM4, EDN3, NDRG1, TSPO, YBX3, SLC24A3, SERPINB8, ACKR3, HMGCS1, SQLE, CX3CL1, ACTC1, REV3L, PPL, CYTL1, DEFA5, MS4A3, CRYAB, ACTG2, MSX1,
PTP4A3, CHEK1, KRT13, TFF1, MANSC1, AKAP1, PDZRN3, ID1, FABP6, DKK4, NTS, CPE, TM4SF1, TACSTD2, CHPT1, CST3, C2CD5, RUNX1T1, SORBS1, APOC3, MAP1B, ATP1A2, LIMCH1, COL15A1, CLIP3,
PENK, PAM, GALNT7, MB, SLC26A3, PCBP2, ST14, PSCA, CRLF1, PSD3, TMEM43, ANXA11, NDP, TCF4, DMD, DSTN, TLE5, BMP2, NRN1, MTCL1, SLC2A5, PMEPA1, FGB, NPTXR, CAMK2B,
TUBB2B, ZMIZ1, MPZL2, NRXN1, NLGN1, TPPP3, ALOX5, PDCD6, PRSS21, RCAN2, GABRE, NPY1R, ITGA6, H1-0, EPS8, CHI3L2, P4HB, MFAP4, TESC, HOXB2, TSPAN7, CAPN6, PSMD11, RNPS1, NIBAN1,
CTSH, PCDH9, P3H2, EFR3A, RAI2, FCGBP, FUT9, TENT5A, TRPS1, DGS2, SCARA3, DCLK1, ZFHX3, AQP1, PLTP, UBE2I, TCIM, ACKR1, CAMK2G, PABPC3, CNR1, CA11, CEACAM5, SLIT2, GAP43,
TGFBI, GAD1, KIF20A, KBTBD11, SLC14A1, FOXG1, NFIC, EEF1A2, IGSF1, RASA4, TRIM9, NFASC, MAPRE1, TSC22D2, PRKCB, MET, APOA2, DDAH2, KRT6B, IMPA2, LDOC1, MAOB, CAMK2N1, SCRG1, STX4,
COMT, NRXN3, PLXNA2, ASPH, ODAM, ATP1B3, ATP5MG, TRAPPC3, RNF128, MCTP1, KRT23, CYP26B1, SCN3A, ELF3, APOA4, PDE8B, PAX6, FGF13, F13A1, S100A10, EPB41L1, TLE2, CDC42EP4, MSRA, MEOX2

Decreased expression (250):
STK10, ISG15, COL11A1, HERC5, IFI44, IFI6, IFI27, IFI44L, RGS1, IFIT1, IRF7, MT1E, DIPK1A, COL10A1, MX1, IL7R, DDX60, IGFBP4, GPR137B, NID2, SLC39A8, BST2, CXCL8, SNAI2, OAS2,
CMAHP, RSAD2, XIC, INHBA, CA2, CILP, CTSK, SLAMF7, CXCR4, LXN, EVI2A, AQP9, BIRC3, IKZF1, SFRP4, GBP1, UBE2L6, AEBP1, THBS2, OASL, DSE, IFITM2, PLXNC1, THBS1, RARRES2,
OAS3, LAMP3, IFITM1, DCN, XPNPEP1, XAF1, AKAP12, CYTIP, PHLDA1, ARG1, EPYC, HSD11B1, TRIM22, GREM1, ADH1C, ADH1B, FCGR3B, MCOLN1, CD36, BTG3, RTP4, CD48, CLEC7A, TSLIG3A, CXCL2,
RUNX3, ASPN, ANXA6, MICAL2, HSPA2, CXCL10, PLAU, CCL5, MLPH, PIK3CD, IFIT3, NOTCH2NLA, CDC42SE1, GZMA, CCR7, ENC1, SAMSN1, CEL, SRGN, MT2A, IFIT5, TRIB2, GUSBP3, STEAP1, LRRC15,
IFITM3, ASS1, ADCY7, MT1HL1, NMRK1, DYNLT1, IFNAR2, GOLT1B, RABGAP1L, SLC43A3, PRF1, WIPF1, PLAAT3, TAGLN, RIGI, GPR65, BCL2A1, PAPSS2, ITK, IFIH1, CCNB1, PIP4K2A, SLC31A2, IL2RB, NOTCH2,
SPON1, TMEM204, COMP, TENT5C, SRPX, ALCAM, ABCA8, C6, GCH1, GZMK, IRF9, AOX1, LINC00623, SP100, NKG7, SLC46A3, CXCL12, HERC6, RNF144A, COL16A1, F2RL1, H2AC6, CTSS, OAS1, MT1M,
C21orf91, BTN3A2, MMD, RGS2, DMTF1, PIGB, GPR171, NVL, STAT1, AREG, GPX1, KLF10, SH2B3, HOPX, COPS7A, ANXA10, EGR2, HCLS1, SELPLG, MT1H, DACT1, VNN2, GAS1, SLC25A15, IRF1,
NR4A2, MYBL1, LY96, MARCKS, TMEM140, MFAP3L, PSMB9, FSCN1, MYH10, CHST12, BTN3A1, LGALS1, SLC25A46, TARP, SERPINE2, UBE2E1, APOL2, LCN2, SMCO4, TIGAR, FBP1, CHST15, PDE4A, TNFRSF17, MMP19,
LSP1, CCL15, FABP5, ALG13, FAM30A, ADIPOR1, COL3A1, TBC1D4, MYO5A, REEP5, COL5A2, IFIT2, CYP4A11, CD300A, PLEK, NOTCH1, MBL2, EIF3M, HSD17B6, TEX30, LEPR, KAT2B, NOX4, ADAP2, UGT2B15,
GZMH, DOCK10, CGRRF1, POLR3G, PLAAT4, ECM2, BTN3A3, BHMT, ACSL1, SLC1A1, MGAT2, CCR5, WDR41, POSTN, CASP10, RAB11FIP1, RAB8B, TNFSF4, SAT1, FCGR2B, KIF14, ADAM19, NSG1, MLH3, PPBP

Gene list: FBXW11
F-box and WD repeat domain containing 11. This gene encodes a member of the F-box protein family which is characterized by an approximately 40 amino acid motif, the F-box. The F-box proteins constitute one of the four subunits of ubiquitin protein ligase complex called SCFs (SKP1-cullin-F-box), which function in phosphorylation-dependent ubiquitination. The F-box proteins are divided into 3 classes: Fbws containing WD-40 domains, Fbls containing leucine-rich repeats, and Fbxs containing either different protein-protein interaction modules or no recognizable motifs. The protein encoded by this gene belongs to the Fbws class and, in addition to an F-box, contains multiple WD40 repeats. This gene contains at least 14 exons, and its alternative splicing generates 3 transcript variants diverging at the presence/absence of two alternate exons. [provided by RefSeq, Jul 2008] (NCBI Entrez Gene Database, 23291)
Link: https://ncbi.nlm.nih.gov/gene/23291
